FAM204A
Homo sapiens, Harmonizome dataset CM4AI KOLF21J CRISPRi Gene Perturbation Atlas

family with sequence similarity 204, member A.  (NCBI Entrez Gene Database, 63877)

Set type: gene perturbation
Association: gene-gene perturbation associations by differential expression of gene A following perturbation of gene B
Measurement: gene expression by RNA-seq

Increased expression (617):
MYADM, LRRC1, ESRRG, NCKAP5L, UBL4A, NTN1, ELOVL7, KIF7, RNF141, EDARADD, ESYT3, PRSS8, BCL2L14, TRPC5, JDP2, ANKRD13B, PPIC, ANKRD54, ATP6V1E2, TOMM6, P2RX4, SLCO5A1, TPRG1, TNFRSF10D, GLTP,
CCDC124, IGHMBP2, CHAF1B, NMRK2, NOL9, TRAPPC2L, FBXO31, ZNF543, APEH, PLOD3, ZNF664-RFLNA, TRIM41, NDRG3, CRYZL1, ZNF836, SACK1F, H2AC4, ECHDC2, MINK1, NPHP3, NAPA, MX2, MCRIP2, NHERF2, GAP43,
GSTZ1, KLF11, CEP162, WRAP53, ACSF3, NAB2, FBXL6, ZNF668, ECSIT, CD163L1, HPCAL1, THAP7, ADGRE5, ZNF205, BLACAT1, MOCS2, FMNL1, IKBKB, RCBTB2, PPP1R9B, KREMEN2, ADCK1, CPPED1, LRRC8E, PLEKHG6,
CYB5R3, P3H3, NFE2L2, ALDH4A1, FGF23, MVD, BTN3A2, VCPKMT, MYO1F, CSRP1, CARD10, CARD18, PEMT, SDHAF1, CRTC3, SOX9, AKAP14, ADAMTS2, ARHGEF5, MLLT11, ZNF501, FBRSL1, TGFBR3, RBM11, SLC39A13,
TGFBR1, CANT1, ZNF610, RDH14, ABHD14A, USP51, ASCC2, ATF3, BRMS1L, DNTTIP2, ADAMTSL4, TRPV6, UBE2U, FOXB1, SERPINF2, GLIS3, RASSF7, CORO7, CIART, PSTK, ATG16L2, GPATCH3, TUSC1, ZNF695, PLK4,
CX3CR1, PRSS35, GCC1, C14orf39, FAM221A, FMN1, HAUS5, ATG12, CPT1C, TRIQK, PPP1R1A, RNPS1, VPS11, PDRG1, CASP2, UPB1, PDLIM3, PKP3, ELMO2, TINAGL1, OSBPL5, CCDC149, REPS2, COA6, VAMP7,
PLXNB1, PGAP3, DIRAS1, ZNF883, C1GALT1C1, GRIA1, EFNA2, ASB16, NINJ1, IL17RA, TEC, SEC23B, TUBA4A, GCK, ANO2, CNIH2, CWC25, IK, DNAAF1, ELOVL2, SEMA4G, GLP1R, SP110, SPIB, PEA15,
MYH3, SATB2, TMEM44, PES1, LAMTOR1, LAMTOR3, GPSM3, GPSM1, STAC3, LSM11, FASTKD3, SERPING1, CYP39A1, ZNF449, RASD2, ARMC7, SFT2D3, RDH5, FAM149B1, CC2D1A, PUS10, TLCD3A, FAAP24, SEPTIN8, NOTCH2NLA,
BBOF1, VPS50, SMIM29, CALHM6, CFAP92, ZNG1B, SPMIP3, ZNG1C, VMA12, PGCKA1, PGGHG, NAA80, ZNF524, LAT, HPS6, PI4KB, MAP3K14, TMOD2, ZNF71, ZNF74, MEGF11, SLC8B1, NAXD, TENT5A, CPLANE1,
KMT5C, SPMIP4, ZNF584, ISG15, TNFSF13B, PCDHB10, IRF2, ZBTB12, NXPE3, INO80B, GCAT, ZSWIM3, GLYCTK, GAS7, TRHDE, TVP23B, PHKA1, DMP1, KRABD5, SPDYE3, PITPNM2, NCAN, ARFGAP1, IFI27L2, SLX4,
GSPT1, SLC35D3, ASPHD2, KLHL31, GDA, DVL1, PLCXD2, PTPRQ, FLT3LG, RNF212B, MYH11, ABHD11, STPG2, ARHGAP18, PABPC1L2B, MYOCD, GPR139, ASIC1, ZNF688, TTC7A, GYG2, ANKRD13D, ANKRD13A, DUSP18, COASY,
NFKBIA, AP3B2, NAA30, SCIMP, PLCB4, ADGRB1, TOM1, EGF, CCDC126, TCF20, DLC1, ID4, GLI1, BAK1, RGS22, ST3GAL5, IQGAP3, SEC14L2, TLL2, TMEM67, TIGD1, DNAJC14, GET4, GCH1, TBC1D13,
DYNC2LI1, ABT1, AQP3, GLRX2, GRK5, SYNE1, C5orf24, TMEM62, CNTNAP1, ZDHHC22, VWA2, GPRIN2, COX6C, PNPO, PREB, RFC5, SLC12A4, PRAF2, NPHS1, SLC47A2, SERINC1, CAMTA2, EFCAB8, CEP350, APBA2,
RAI1, KLHL27, NEK6, CCDC3, GNG2, ELN, TSPAN10, GOLT1A, ZMYND19, CSPG4, ZKSCAN3, FZD8, APBA3, SLC25A51, CABP1, TRAPPC12, UBE2L6, RGS16, NSUN4, EWSR1, CFAP36, KLHDC9, KCNK9, SH3BGR, TMEM132A,
STAT6, DUSP26, ZGPAT, PICK1, RBAK, CPEB2, SLC35F4, SLC35F6, TMUB2, FECH, NPTXR, POMT2, C3orf62, EDC3, CALY, TRIM5, TRIM6, CDH20, EIF4EBP3, NAT1, ELP3, BCL6, TRAPPC6B, CAMKK1, MPDU1,
CCDC174, PSMB9, PSMB6, BEX5, SLC17A7, ADAM11, PCSK9, ADCY4, ADCY8, ADCY10, RGS2, LHX4, CCDC107, CHRNA6, ARFRP1, CDCA3, ZNF593, ZNF598, COL6A2, PLLP, SNCB, HSPBP1, SHARPIN, NFATC2, PPP1R14B,
HLA-DOB, HLA-DOA, CD58, DEXI, PRH1, NFKBIE, NFKBIZ, NDE1, CHST10, PLD2, SCUBE1, MLXIPL, ZFYVE21, CFAP69, VSTM5, MKNK1, ALKBH3, KCTD2, CENPQ, ANKRD44, NTNG1, EPHB2, EPHB6, TCN2, ZNF34,
ARRB2, AGBL3, CCDC167, CYBRD1, CIB1, KCNH2, GSTO1, PDGFB, ZNF487, SLC22A9, DYRK2, ZFYVE19, SGIP1, TSHR, HRC, TMEM222, MIS12, KCTD7, SLC25A22, KCTD5, POU5F1, C1orf174, ZNF564, TPP1, DGKI,
VEGFB, NTAN1, GEMIN6, EXOC7, REEP2, SLC51A, GHR, SLC25A27, ARL4D, CARD11, WDR25, TCEAL1, LOXL1, PSORS1C2, RBSN, DPYSL5, TMC4, TFIP11, NOC2L, SELENBP1, CHD1L, ITLN2, MME, MAP2K3, CERCAM,
GDPD1, GEN1, HELZ2, PIK3R5, DHODH, NAPRT, GATM, RADIL, STK36, GPR171, APLP1, MYOZ3, SNX11, TIMM10B, MAN2B2, SUPT7L, ZNF391, USP38, RPS25, SCP2, ADGRL2, RPL8, SIGMAR1, RPL36, RPL30,
RPS18, SAV1, SART3, MAPK8IP3, DCAF16, MRPS33, IKZF2, NMU, TAFAZZIN, TCEAL5, LYSET, METTL25B, LRP5, PABIR3, NDUFA9, SCN4B, PXK, ST8SIA1, DUSP4, CDK2AP1, FARSA, DHRS13, MEAF6, TMUB1, IFT27,
REXO5, H4C8, PLPPR5, AGAP1, MRAP2, ZDHHC6, UCK2, EHHADH, POLR2A, C1orf198, ZBTB45, USP20, TMSB15B, RAB42, NOD1, TTC39B, ZBTB8B, KCNS3, CASP6, SDHD, PIGW, ZNF212, FBXO6, COL1A2, ZNF394,
BTN3A3, HERPUD1, THSD7B, CACNA1H, PEX13, CPO, KMT2D, FANCC, C12orf56, CCNL1, HNRNPA1L3, EXO1, XTBD1, ZNF24, MGMT, KCTD3, COX5A, RPL31, WEE1, GCLC, DHDDS, CENPA, TMEM165, PPP2R5C, BEX2,
COL4A2, CENATAC, UNC13B, HIPK1, SETD2, MTA1, BCL2L13, NACA, GAPDH, CERT1, APEX1, ECH1, WAPL, RPL7A, ST3GAL2, PSMC6, JPT1, SORD, ELF1, PAQR5, PROS1, TBPL1, LINC02610, NUB1, XRN1,
METTL2A, DUSP23, TMEM69, SRP68, CNNM4, RIMS1, AK6, RGS17, MTG2, TUT4, AFG2B, TTI2, ST3GAL4, PFKL, YOD1, SPIN2B, OFD1

Decreased expression (369):
EEPD1, RSBN1, CMSS1, NIFK, SEMA4D, ENOX2, DOCK5, METTL5, OGA, NCAPH, ZDHHC17, RRP15, PTPRT, B4GALT6, CCDC34, SLC71A1, PTOV1, MRPL55, SMC5, MTCL2, ATAD2B, NELFB, GNA13, RPL22L1, PRC1,
NEK1, LRRFIP2, MND1, ZNF239, TCAF1, NXT2, AREL1, ALS2, ARL17A, PCBD1, EIF6, PDLIM2, NF2, PDZD11, NME7, PID1, GFOD1, PEX14, OSBPL2, DET1, KSR2, ARMC1, GCSH, CD74, PARP11,
DCP1B, STAP2, MACC1, ZNF765, SGCB, GRM7, RIOK2, FXYD5, DDAH2, ZNF397, ZNF649, PPP1R12A, STRADB, ADAM22, TENM4, PRDM2, MDM2, ERLIN2, ZBTB38, STC2, GMPPB, KIF25, LEMD3, CMTR2, EIF2AK3,
CHD3, DNAJA3, AFTPH, SURF1, KIF18B, DRC8, HADH, TRMT11, STRN3, MYO18A, GPR137, MSH6, STARD7, IGF1R, DENND3, GCFC2, MON1B, SLC12A8, ZNF253, ZMYM5, MIPEP, SF3B4, XNDC1N, BBLN, RESF1,
WASHC2A, PRELID3B, BORCS5, CNOT9, USP5, SUDS3, CEP170B, GPR37, MOSPD1, JADE1, COG8, SSNA1, FANCF, FAM32A, AIP, RYR3, PCOLCE2, NAA60, ZCCHC2, ADAMTS6, TRIP4, RNH1, PLAGL2, LNX2, GFRA1,
RPAP1, NDRG2, CISD1, ZNF322, POGLUT1, PI4K2B, ZNF570, GPN2, MTMR4, MTMR6, ANXA11, LTBP4, BRCC3, ATP13A1, FRMD6, SAC3D1, ME1, GPR155, TSPAN31, SMAD3, NUP93, NOL4L, EXTL2, EPB41L4A, PSMD5,
UBQLN2, MAMDC2, AAMDC, ZNF620, DPM1, HSD17B4, XRRA1, TMEM179B, NSUN7, ASAP3, TMEM182, TMEM259, DTWD2, PITPNB, ALAS1, UNC79, CCDC59, EDNRA, RPA2, CGRRF1, AASDH, ZNF138, SRRM1, ZC3H6, CLDND1,
RUSC2, TSPYL1, SYNGR2, NR5A2, HIGD2A, ZNF496, CHIC1, KCTD10, HES1, MCCC1, ELAC2, LAMB1, RNF170, RUSC1, EPHA7, DCTN6, RAB29, HMCES, VTI1B, PVR, PCDH18, ALKBH8, CPVL, NPY1R, CTXN1,
NEIL3, SPTY2D1, IGSF3, SLC4A8, TTC27, EML1, UBIAD1, LSS, ZC3H8, TULP3, DDX6, ARMCX2, HECW2, SLC27A2, AGPAT5, NDUFAF6, KIF4A, GTF3A, MYLIP, WRNIP1, SKI, TOX3, ZNF430, BANP, NEMP1,
NIPSNAP1, DCAF5, LCMT1, PDHB, DENND1B, SUMF2, RPAP2, H1-10, CNN3, TMEM14B, RAD54L2, DYNC2H1, DBN1, ANAPC13, WDR75, RAB1B, ZBTB8A, SCAP, HDAC3, RNF114, TAF6, CDK7, KIF20A, MBTPS1, FBXW2,
MARCHF8, OXCT1, NABP2, RLIG1, CHMP7, AAAS, NUMA1, NDUFA2, ZNF429, ACAD10, PIK3R2, TOB2, HOOK2, METTL14, HECW1, NAP1L4, BAG5, CAVIN1, LYPD6, DAG1, STT3B, SLC38A1, DCUN1D1, HNRNPLL, AK4,
MRTFA, R3HDM2, HIBADH, KDM6A, FOXK2, L1TD1, WIPF2, TMEM161B, E2F5, PLD3, GNGT1, VAPB, ENSA, CLASP1, SRD5A1, SKIC8, CEP44, PSMD9, ALG2, OVOL2, TMEM250, CCDC122, TLNRD1, AKR1A1, VAC14,
NCAM2, OGFOD1, TRIP11, CDK2AP2, MTF1, RNF146, EIF3C, MTRES1, MYOF, GTPBP6, PTCD2, DDX23, AP2A1, SMAD1, MREG, ANKRD6, PIP4K2B, GPT2, PLEKHG4B, SMDT1, CPEB4, CSNK1D, ABHD17C, ZNF675, HDIP1,
MBOAT7, ZNF345, ZNF346, GRIN2A, URB1, PTK2, CA14, GAPVD1, TTC21B, PBK, COPS8, SSC4D, TAOK2, ZNF219, TMED3, MASTL, SLC6A15, UBXN1, PCGF2, CPSF6, KIAA1671, COX4I1, CNTLN, CNPY2, MSRA,
RHBDL3, SMURF2, SH3RF1, MRPL36, KLHL28, RNF181, SACM1L, DNAJC17, ARMCX4, KCNG3, STAM, ZIM3, CDK17, AK3, NOLC1, G3BP1, CBS, GLI3, LUC7L2
